CPC006 NOMO1 6H-temsirolimus [ci779]-10.0
Homo sapiens, Enrichr library LINCS L1000 Chem Pert

Set type: genes differentially expressed after treatment with a drug or compound
Resource: https://clue.io/

Up-regulated or higher (123):
MAP2K2 ZPBP TM4SF1 TCEAL4 USP6NL PDPK1 AKAP13 IFT81 HNRNPA3 ENDOU HBB NOS2 DPT DECR2 CEP76 CLU GRIN1 HAX1 EXOG NPHP4 ZNF93 DYNC1LI2 MSX1 ZNF84 NR2E3
MIA2 CALY HTR5A EYA2 PTN ZNF839 SNX7 CADM4 PKLR FTSJ1 IQCH PPIA ENSA PPID ARID4B CAPG CCDC86 HUS1 MT1G ANGPT2 CYP2R1 ITGA4 CDH3 IL22RA1 REEP4
ALDH1L1 MEIS3P1 CTTN DPYSL4 ZP2 RASA1 SYNRG ZRSR2 TCF20 MAGI1 KDM4A TGFB1 FERMT2 TCF12 ZNRF4 ATXN2L NOTCH2 EXT1 ABHD6 LRPAP1 POLR1HASP NR3C1 ARFGAP1 AIRIM IGF1R
WNT7A NQO2 ACAA2 IER3IP1 KIF17 GOLGA2 EI24 CEP68 HAVCR1 PLCE1 NCR3 CTNNAL1 NRXN2 MTMR7 DTNA GRK6 HSPG2 KAT8 CD63 PWP1 NPEPL1 ZNF443 PIGF JUN ADAMTS8
ITGB1BP1 PPFIBP2 NBR1 CHRNA5 ZNF329 WSB2 ZFAND5 NFIB RREB1 PKP3 AGER ZNHIT1 TBC1D1 PLPBP ALG12 PATJ ADK ASAP2 CPD PSMD10 APOOL ATF5 ZSCAN32

Down-regulated or lower (81):
ABHD2, ABL1, ABLIM1, ACRV1, ADRB3, AMZ2, ANXA11, AP3S2, APOC4, AQP1, ARPP19, ASGR2, ASPH, ATXN7L1, B4GALT1, BATF, BICD2, BLK, BRCA2, BRF1, BTBD3, BTC, BUB1, C9, CAPNS1,
CBFA2T2, CCDC33, CCDC40, CCDC81, CD59, CELF2, CENPM, CEP135, CEP83, CHD3, CHI3L1, CHRNG, CNPPD1, COBLL1, COL8A1, CXCR3, DFFB, DHRS2, DNAJC16, DSG2, DSP, EHD1, EID1, EIF5B, ELK4,
EP400, EPB41L1, ESS2, FGFR2, GABRA4, GATA3, GNPDA1, HADHA, HAND2, HCG4, HCG4B, IKBKE, MRPS2, NUS1P3, PAPPA2, POLR2K, RECK, SEC22B, SESN1, SLC25A13, STAT5B, TNIP1, ZNF821, ZNF83, ZNF862,
ZNF91, ZSCAN18, ZSCAN2, ZSCAN5A, ZSWIM1, ZWILCH
